ZHX2
Homo sapiens, ChEA3 benchmark signatures

Content: genes that change after knockdown of a transcription factor in a lymphoblastoid line

Genes (600):
AIMP2, GRHPR, CA4, FAM50B, MYF6, PLGRKT, HYAL3, RYK, GOSR1, ARHGEF39, PTMS, ANK1, ZFP90, ZNF79, TNIP1, SYNJ2, CLEC16A, CASP9, FSCN1, HERPUD1, PTGES2, PSIP1, CD79B, TFEB, PHF13,
MYRF, CUTALP, ATP6V0D1, RHOG, FFAR2, TTC3, TIMP1, COX6C, ARHGEF40, CLCF1, ENPP2, RACGAP1, GATAD2B, ZNF74, GDF15, TPRG1, H2BC8, AIFM2, NR1D2, LRRK2, INPP5A, FGFRL1, RBM4B, SIRPA, MAD2L1BP,
B3GAT3, CDCA3, RGS21, INKA1, CPAP, FGGY, TMOD1, OSBPL2, HEXIM2, CNOT1, HAUS8, MYL2, DYNLT1, ARIH2OS, MARCKSL1, TTC31, TCL1A, S100A4, ICOS, ANKZF1, BRI3, P2RX7, PICK1, AP1B1, BCL2L13,
MED20, CLDN15, NUDT14, TMPO, OVCA2, VAV1, POLE2, PTPRF, ATP6V1D, RAB3IP, ATP1A3, GCAT, SP2, C1orf198, RRBP1, INTS5, ATOX1, RAB9A, BMF, SAC3D1, CXXC1, HGS, TNFRSF11B, H2AC20, SVBP,
CLN3, MVP, RRP7A, MT1A, PEA15, IMMP2L, ATP5MF, BLM, RARS2, ADAM15, PLEKHF1, MAP1LC3A, BMAL2, PIK3CD, ZFP36L1, IFNA2, CD93, ERCC6L, ATP2B4, MRPL11, PCCA, HNRNPA1P33, WSB1, CCNB1, ESYT1,
H1-2, GALNT11, DNAJB9, GSTP1, RFLNB, CENPI, IMPDH2, C1orf122, MKI67, MAP10, LGALS8, C1QBP, SLC35A4, CTSH, ARMCX3, AHCYL2, RAD1, SRRT, ZNF484, GTF2H5, CNOT6L, NAP1L4, SYNPO2L, NOP14, FHIP1B,
VPS16, SH3BP1, SNORD15B, ITGAE, ZNF841, HCN4, BTBD2, FLRT3, ATXN1L, ZSCAN31, CHAF1A, HROB, PSMC3IP, CNIH4, TMED1, HTT, KIF20B, NSUN2, PDCL3, PAN2, AKAP19, TUBB6, AURKA, CEP152, PSMG3,
CYB5B, GUSBP2, GAMT, SPRED1, EGFEM1P, IL13RA1, NAP1L1, HIGD2A, ATP6AP1, GSDMD, TIMMDC1, LRTOMT, VIPR1, HEPH, SNORA50C, AVPI1, IL4I1, ZC3H12A, ATXN2L, TXNL4A, TPR, HDHD5, MND1, SF1, NPC2,
PLK4, ADCK2, PLD1, NRP1, ZNF679, CD9, CMBL, GPER1, TPTE2, FBXO33, SDHB, NFYB, ANG, HMGN1, P4HB, BPHL, SNHG1, PFKFB4, NDUFAF5, NECAP2, LINC03040, ZNF616, PKP4, SLFN11, FGF11,
MSI2, PI15, OSTC, HEY2, CDCA5, CCDC92, C16orf86, YPEL5, KNL1, S100A11, PTGS2, TGFB1I1, PITPNM1, FBXW7, RFC5, FANCG, UCK1, APBA3, TMEM243, ITGB5, CLK4, RNASE6, ATF2, TMEM185B, SMIM3,
STRN4, LCNL1, ZFAND3, USP3, BLK, SERP1, CFAP96, TRAPPC1, SATL1, RAB43, MAL, GATAD2A, NFKBIZ, TLCD5, TSSC4, MRPL45, RMDN1, RNF115, FBXW8, FSD1L, CCDC28B, CLTA, EID1, MVB12A, FNBP4,
CDK5R1, TMEM237, FAM111A, MCM7, TPCN2, CNDP2, INF2, UBAP1, ANXA7, ENPP5, APAF1, AFG3L2, CCR2, RBP1, RIPK2, HJURP, PRC1, CLCN7, FERMT2, FDXACB1, DTX3L, CCS, IL1A, ITK, MMP7,
CDK1, TRPV2, SEC24C, APOBEC3H, FASTK, EIF4E2, ZHX2, CD74, SNORA33, RFC3, ATP6V1E2, GPR137B, DDB2, LMNA, CHI3L2, CFAP36, SAR1A, SLC2A5, NARS1, PPIL1, RAF1, ILK, EXOC7, ZNF124, TDRD7,
WDR26, COMT, IFI44L, TC2N, PIGX, SCAI, IFT20, PLIN2, PON2, PGLS, SKP2, CBFA2T3, ADM, KRT18, RPS6KB1, RIMOC1, NUB1, ST3GAL5, EXO1, PIGR, PLXNB2, ITGA4, N4BP2L2, DDX11, SKA2,
INPP5E, GPRC5C, SHMT1, DEPP1, PARS2, TYK2, SSR1, BAD, TSPAN17, CCP110, SNX11, NUSAP1, ZKSCAN5, LSM3, UBE2K, GSTT1, NOL3, MTLN, HPCAL1, RAPGEF5, OAZ2, IRX1, GPT2, IRF5, KIAA0930,
LYRM1, CAVIN2, LMTK2, TNFRSF4, NAT14, FBXO6, RAD51AP1, DUSP3, KLHL28, POC1A, COL9A2, DENND5A, TYMSOS, CCL5, NAIF1, ITGA1, BATF3, GLDC, LZIC, GPNMB, GRINA, UVRAG, MTDH, MGLL, MIR17HG,
CTSS, CSK, NCAM2, RBBP7, EEF1AKMT3, HTATIP2, CYB5R3, ACSM3, ATG14, VAMP2, NSUN4, POGLUT2, TSPAN18, GBP4, TRAPPC4, PLCL1, PLCG2, RMI2, ARMC9, SKIC8, ZW10, TIPE2, EFNA1, LITATS1, GALC,
CLLU1-AS1, XPC, PLA2G4C, SRSF3, FN3KRP, NSMCE3, ATP4A, ACYP1, CASP2, PCDHGB6, MAP7D2, ABCA6, TOP2A, DLGAP5, MYOM2, AATF, TMEM205, BOK, NEUROG2, DUT, PEX19, SNORA73B, CRYBG1, GUCY1A1, SLC38A1,
ALG5, LRSAM1, D2HGDH, PEX11G, COG2, ATP6V0C, PITX1, RABIF, NR2C2, PRKCD, PRDM1, NCAPG, PAN3, CDC42EP4, PARP12, CREBZF, HELLS, EPDR1, LHX2, TRIP10, MYB, CENPF, CDCA2, VWCE, ZNF681,
ANGPTL6, EMP3, MADD, GPI, MAP7D3, SMIM19, SLC12A9, MCM6, HES5, KLHL3, FLI1, CDC45, ERICH3, CSTB, PIGS, KIF20A, LAMP3, CCDC106, HDHD3, CDH16, TEDC2, INO80D, DPYSL4, ARHGEF18, LY96,
DBNDD1, ERH, TLE6, SLC35E3, ISG15, ZYX, PPP2R5A, TBC1D10C, KRT10-AS1, TYMP, DNASE2, IFNLR1, CEP55, MTMR9, PNN, DDIT4L, CBY3, PDLIM5, MIR335, EEF2, CYSTM1, FASTKD3, UAP1L1, TATDN2, NICOL1,
MYL12B, LTA4H, CLINT1, DHRS2, ENPP4, CAMP, TM9SF4, EID3, SLC33A2, SOX9, MT1F, ATP6V0E2, CENPW, RNF40, MYH10, CBR4, ATP6V1E1, BAG4, NEURL2, GNG2, DAZAP2, UNC13D, MACF1, RCC1, CABLES1,
FKBP3, EDRF1, CCNF, POLA1, DDX52, TNFAIP2, MESP1, POFUT2, OTUD4, EMD, TMEM97, PPP2CA, CHLSN, CORO2A, PNKD, SPSB2, PRXL2C, CSTF2T, GNPDA1, ACVR1, KIF11, RAD51C, S100A6, CHMP4A, SLC2A6,
WDR54, PPP3CC, GUCY1B1, BAIAP2L1, ZFC3H1, H2BC4, CD1D, ACIN1, RIPK3, RASSF4, GCDH, UBE2L6, ALKBH5, GLG1, PHLPP1, CAPNS1, CCDC34, TNFRSF9, LMOD3, HARS2, EBI3, COXFA4L3, MTMR2, ZMYM1, PUF60
